Gene list: LJP006 HT29 24H-selumetinib-0.37
Species: Homo sapiens
Database: Enrichr library LINCS L1000 Chem Pert
Set type: genes differentially expressed after treatment with a drug or compound
Resource: https://clue.io/

Up-regulated or higher (146):
CASP7, SELENBP1, SULT1A2, WFDC2, DNAJB2, MAPT, PINK1, BASP1, GRN, HMGCS2, ADD3, CEACAM6, TSPAN31, PIK3R1, LAMP2, AGR2, MME, KCNJ15, DECR1, MAF, SOX4, MINDY1, HLA-E, SLC44A4, ASAH1,
FCGBP, TMT1A, YPEL5, ITM2C, WDTC1, ERBB2, SLC2A10, DAPK1, ORAI3, PCK1, CRYL1, PDZK1, VAT1, SLC67A1, PPIC, LCN2, AOC1, RSRP1, BNIP3L, AKR1C1, RETREG1, TSPAN1, ALDH1A1, ENPP4, MAGEA6,
MAGED2, PIK3IP1, CCNG2, PLCB4, PCCA, IFI27, DDX17, FXYD3, TOX, ELF1, IFITM1, KRT19, PHYH, PSMB8, ABAT, TCN1, IGFBP5, CYP1A1, IRF9, TRIM8, TNFSF10, HMOX1, MSMB, NMRK1, CCNG1,
ANXA3, QPRT, PLPP3, FAAH, TSC22D3, AKR1C3, MGST3, FUCA1, RNASE4, SPINT1, MAGEA12, TCF25, UCP2, NPC2, RPS4Y1, FBLN2, RNASE1, MX1, REG1A, SEPHS2, NRIP1, BAZ2B, OLFM4, PDZK1IP1, CFB,
ISG15, MVP, ADH1C, WIPI1, CES2, SGK1, SELENOP, RARRES1, ANPEP, TDRD7, AMDHD2, KRT7, CLCA1, EAPP, AMACR, PBLD, NR1D2, HADHA, PROM1, TOX3, TIAM1, TFF3, MAOA, ERBB3, TUBA1A,
FOXO4, SULT1A1, PBXIP1, TST, AKR1C2, REG3A, PRSS8, TRPM4, GPX3, MTSS1, VWA5A, KLHL24, F13A1, IFI6, TPP1, SCNN1A, ALDOB, PROS1, ACKR3, MAGEA3, GALNT12

Down-regulated or lower (118):
GINS1, AGPAT5, DUSP2, UBE2C, SET, POLR1G, BYSL, TMEM158, DTL, GEM, CDC25A, DUSP6, PCNA, GINS2, BOP1, PLK1, SUPV3L1, TPX2, PPAT, PGC, PAICS, ESR1, ODC1, RFC2, BCAT1,
RRM2, CTPS1, ASNS, PSAT1, UPP1, ABCE1, TM4SF1, PNP, HPRT1, BIRC5, EIF4E, LBR, SRM, COL3A1, NOP16, LMNB2, WARS1, HSPA8, MELK, ATG3, RAN, TYMS, MYC, SPRY2, FEN1,
DDX21, SLC7A1, ELOVL6, H2AX, GJA1, GAL, FOSL1, UBE2S, TFRC, NES, LMNB1, SYNCRIP, MAFF, RIOX2, C1QBP, DKK1, HSPD1, SNRPB, KIF18B, CCNA2, MCM3, RFC3, MCM4, RRM1, MCM10,
MCM2, P2RX5, NOLC1, MAD2L1, ENO1, NME1, CD200, CDC20, POLE2, PRF1, CHEK2, FASN, MCM6, PHLDA2, EIF4EBP1, PCLAF, FABP5, SNRNP40, BTG3, AK4, PYCR1, MCM7, CDC6, KPNA2, TIPIN,
CDK1, EREG, TMPO, CD320, TRIP13, RPS2, CENPU, MYBL2, CCNF, PHLDA1, EIF5A, IER3, AURKA, HMGB2, RGS4, HOPX, PTGS2, SCGB2A2
